# influenza virus_human_whole blood_GDS3919_microbe:46

Organism: Homo sapiens
Source: Enrichr library Microbe Perturbations from GEO
Set type: genes differentially expressed after infection
Resource: http://www.ncbi.nlm.nih.gov/geo/

Up-regulated or higher (273):
ABCA1 ACRBP ACTG1 ACTN1 ADM ALOX5AP ALPL ANXA1 AP2S1 AQP9 ARPC2 ASAP1 ATP5F1A ATP5F1B ATP5F1EP2 ATP5PD ATP5PO ATP6V0E1 ATP6V1B2 B4GALT5 BASP1 BCL6 BRI3 CAMP CAP1
CAPZA2 CCL5 CCND3 CD14 CD151 CDA CEBPA CEBPB CEBPD CHCHD2 CHIC2 CKAP4 CKLF CLEC4A CLIC1 CMTM2 CNIH4 COX4I1 COX5A COX5B COX6A1 COX6B1 COX7A2 COX7C COX8A
COXFA4 CST7 CSTB CTSD CYBA CYP1B1 DAD1 DEFA1 DEFA1B DEFA3 DUSP3 DYNLL1 EFHD2 EIF2AK1 EIF4A1 ELANE ELOB EPSTI1 FAU FCER1G FERMT3 FGR FKBP11 FLOT2 FOLR3
FPR1 FRAT2 FTL GAPDH GCA GLIPR2 GMFG GNAS GNG11 GNS GP9 GPX1 GPX4 GRN GSTO1 GYG1 H1-2 H2AC18 H2AC20 H2AZ1 H2BC12 H2BC21 H2BC5 H4C3 H4C8
HBM HEXB HINT1 HK3 HLA-B HSP90B1 IFI27 IFI44 IFI6 IFITM1 IFITM2 IFITM3 IFNGR2 IGLL1 IL18RAP ITGB2 ITM2B JCHAIN JTB LCN2 LCP1 LDHA LGALS1 LILRA3 LILRA5
LITAF LSM1 LTA4H LY6E LY96 LYN LYZ MANF MCEMP1 MMD MMP9 MS4A6A MSRB1 MTF1 MX1 MYD88 MYL12A MYL12B MYL6 MZB1 NCF1C NDUFA1 NDUFB3 NDUFB8 NDUFS5
NFE2 NFKBIA NINJ1 NOP10 NRGN NT5C3A NUP214 OSCAR OSTF1 PADI4 PCMT1 PGD PGLYRP1 PGRMC1 PGS1 PI3 PLAC8 PLBD1 POMP PRDX1 PRDX5 PROK2 PRR13 PSMA6 PSMB3
PSMB6 PTEN PYCARD QPCT RAB31 RAB32 RAB5IF RAB8A RGS19 RGS2 RHOG RNASE2 RNASEK RNF181 ROMO1 RPL19 RPL21 RPL24 RPL26 RPL27 RPL31 RPL35A RPL36AL RPL39 RPL41
RPL6 RPS10 RPS11 RPS17 RPS25 RPS27A RPS5 RPS9 RPSA RYBP S100A10 S100A11 S100A12 S100A4 S100A6 S100A8 S100P S1PR4 SAT1 SDF2L1 SEC11A SEC61B SEC61G SELL SEPTIN5
SERPINB1 SFT2D1 SH3BGRL3 SH3GLB1 SHISA5 SLC16A3 SLC2A3 SLC66A2 SLIRP SLPI SNRPD2 SNRPG SOD2 SPCS1 SPI1 SRGN SRSF9 SSR4 STXBP2 TALDO1 TAP1 TIMP1 TKT TLR5 TMEM158
TMEM219 TMEM258 TMSB10 TNFSF10 TPI1 TPST2 TSPAN9 TUBB1 TXN TXNDC17 TXNDC5 TYMP TYROBP UQCRH UQCRHL UQCRQ VAMP5 VCAN VNN2 XBP1 YWHAH ZDHHC19 ZYX

Down-regulated or lower (327):
SLC44A2, TCAF2, H3-3A, SORL1, DUSP1, PIP4K2A, CX3CR1, XPNPEP3, HSPA1A, IL10, SLC25A39, HLA-DRA, RASAL3, ISG20, CD8A, RPL5, FAM177A1, HACD4, PLEK, RPS19, YPEL3, DPYSL5, LPXN, ARHGEF18, IL18,
KLF2, GIMAP4, RNF149, RPS28, FCN1, WBP2, TMEM154, RPL23AP64, HLA-DRB6, CFAP418, SCAP, GZMH, UBA52, LIME1, UBB, RPL3, ADGRE5, CTDSP2, MSN, PDSS2, RPS15, FCMR, CSF1R, RN7SL1, VCF1,
ZNF786, GBP2, MYADM, METTL21A, NDE1, B2M, UBE2L6, EIF3E, USP49, SRSF5, CFL1, FARSB, CD74, EID2B, RACK1, FCGRT, DTWD2, PFN1, LILRA2, DENND6B, DOCK2, OAZ1, ICAM3, RPL38, BTG1,
HAGH, CD247, MARCKS, CLEC2D, FCGR3B, AMY1C, RPS27, PLAAT4, MBD4, RGCC, HLA-G, CRCP, IQGAP1, PTMA, GABPB2, SLC25A37, DUSP19, BLVRB, ARPC5, RNA28S5, CRIP1, NLRP8, IL7R, C9orf78, TMEM267,
SPRYD3, ITIH5, TUBA1A, RPL10A, ESYT2, PDCD7, OGA, HCLS1, PRKCH, ASCC2, PABPC4, GSPT1, SARAF, YWHAQ, PNPT1, SHCBP1, GJC1, DMC1, SEPTIN9, LAIR1, LRP10, RPL18A, ZFP36L1, FGD3, ETS1,
HSD17B7, PTBP3, RPLP2, RPS4X, ITPK1-AS1, RPL37A, YRDC, S100A9, ELOVL5, TGFBR3, MCM8, ZNF14, IFT38, LEPROTL1, CST3, RPL27A, PLSCR3, PABPC1, CREB1, ZFP36, STRADB, MSH3, YBX3, CARM1, ARHGDIB,
STK4, CTSS, INIP, HBA2, R3HDM4, PCBP1, CD81, GVINP1, ORC6, MFNG, RPL7L1, NCOA4, LASP1, CCND2, PRF1, TXNIP, TGFBI, KHDRBS1, RPL4, DDX5, HBG2, LILRB3, RPL23, EEF1A1, FBXO7,
LRRC74BNL, BCL2L1, IL2RB, EIF4A2, FTH1P3, SLC44A4, PDE4C, KPNB1, FGFBP2, MYH9, AKR1D1, CD6, ROCK2, EPB42, RPS13, YBX1, TMSB4X, NOP53, HSPA8, GLRX5, F2R, OCIAD1, RIPOR2, TGOLN2, CFD,
SPSB3, RUNX3, ACSL1, GYPC, MAP7D1, ALPP, MCMDC2, EEF1G, VMP1, FNBP1, RPS3, HBB, PSAP, CCR6, ALKBH5, GGA1, TCAF1, MARF1, PDCD4, RPS26P11, IRF1, EIF3L, HNRNPD, TMEM43, SLC7A5P2,
ATP6AP2, POFUT1, RPLP1, SQSTM1, GSTP1, DAPP1, PPM1F, IGF2R, AHR, RPL32, PCLAF, SPOCK2, ADIPOR1, GNLY, LOC729603, PSMB10, DCAF12, ZNF430, HBG1, SUN2, CSF2RA, CIB1, EEF2, RPL18, ARHGEF3,
CSF3R, SNCA, DMTN, RAC2, RNASET2, HLA-E, RPA2, MAL, DDX51, CD7, UBXN6, RAX2, RPL12, KLRB1, RPS3A, CD2, HLA-DMB, LTB, ANXA5, TNFRSF14, ZNF486, EIF4B, ARL6IP5, BTF3, ZNF69,
DAZAP2, CYTH1, GUCD1, HLA-DPA1, PSME1, RPL11, RPS16, TESC, RPL15, MKRN1, RPS20, EIF3F, BLZF1, ALDH9A1, DNAJC28, MIMS2, LYL1, GZMB, HAUS2, EVL, RPS26, RAB5B, BCYRN1, ALAS2, TLR1,
SLC16A12, GUK1, FYB1, VPS51, TPT1, LILRB1, PRXL2A, CSNK1G2, SGK1, SMAP2, NKG7, WAS, ITK, ACTB, MXD4, JUND, RPS2, ELF1, ARHGEF2, EIF1, TSPAN5, IFIT2, FKTN, PCBP2, NUBPL,
EVI2B, ZNF223

Study: GDS3919
